# IPCEF1

Organism: Homo sapiens
Source: Harmonizome dataset LINCS L1000 CMAP CRISPR Knockout Consensus Signatures
Set type: gene perturbation
Association: gene-gene associations by differential expression of gene A following perturbation of gene B
Measurement: gene expression by L1000 assay

interaction protein for cytohesin exchange factors 1.  (NCBI Entrez Gene Database, 26034)

Increased expression (250):
RPS4Y1, EIF1AY, KDM5D, IFI27, DDX3Y, DEFB1, HBB, CSTA, MAL, TFPI, TXN, FABP4, FABP5, ANXA1, CYP4B1, ADIRF, NFATC3, TSPAN8, SYNGR3, RELN, APOD, ANXA3, LGALS13, CLIC5, GPX3,
MGLL, JPT1, CXCL12, LSM5, S100A9, ACAT2, CYP1A1, EMP2, ALDH1A1, ELOVL2, KCTD12, MLF1, CCN2, NR2F2, CETN2, TACSTD2, ARID4A, RGCC, TPPP3, DHRS9, CD99, DHCR24, ZNF185, GNAI1, CEP15,
ISG15, ALCAM, MECOM, MED6, CYP1B1, IFIT1, SYBU, ADK, USP9Y, HSBP1, DKK1, EMP1, PKIA, ID3, TMEM14B, CHRDL1, TFDP1, ESD, ARL3, RHCG, SNHG32, HSPB8, IFI44L, SPINK5, IFI44,
FAM171A1, UCHL1, AREG, KLK8, LMO2, POLE2, HOPX, CLDND1, CFH, C7, CFD, RGS10, CXCL14, TMEM243, IL1R2, HIGD1A, ARPC3, F2RL1, FCGR2B, LY6D, CRYBG1, DCLRE1C, ADGRG6, TSPAN1, MAB21L2,
KLK10, TP53TG1, ANXA2P2, ITIH5, PEX2, CDCA4, GGH, CD59, RIOX2, C1orf54, NCF2, DMAC2L, TWSG1, ACTA2, CAPG, GLTP, RASSF2, ATP10B, EXOC5, NAP1L1, CAV2, FZD6, RBM3, ME2, MYO1B,
MX1, CAV1, GDE1, CLIC1, RLN1, TRIM8, HSPD1, PRNP, FAR2, OLFML3, GOLT1B, ZNHIT3, ZBED2, HSPE1, CFAP20, RPP38, WFDC2, PLLP, LAMA2, GRAMD1C, GABPB1, MAP1LC3B, MRPS16, UBE2B, STEAP1,
TLR4, IL10RB, STK17A, KLK6, SHCBP1, LAMP3, TNNC1, RAB11FIP1, LMCD1, GYPC, CFI, STOM, DAZAP2, MSLN, NEBL, DAXX, DUSP11, GRB14, TRAM1, RNASET2, MME, B3GNT2, AOPEP, SCNN1A, S100A14,
S100A10, HSPA4L, YAF2, S100A8, COMMD8, PIGC, IFNGR1, ATG5, ADGRG2, SPRR1A, POLR2I, BCAS1, MRPL42, LRRFIP1, EAF2, CDC123, RNASE1, MARCO, HSPA8, TMOD3, CASP4, SPARC, RLN2, RARRES1, FHL1,
CALCRL, PNO1, NSDHL, FGF13, PHLDA1, IFI16, PLK1, PKP2, TM9SF3, CCL14, LACTB2, SGPP1, WASHC3, PSAT1, ZMAT3, SLC25A5, LY96, AOC1, CLEC11A, DNAJC6, IQCK, CHEK1, DDAH2, FAM107A, SELENOT,
PTPRN2, IFITM1, KRT13, CENPN, MED28, RPP14, S100A7, BCAT1, LYVE1, GAS2, GTPBP8, CRK, ANXA2, TAF9B, MRPL48, SEMA3A, IFIT3, DHRS2, THBS2, RDX, SLIRP, PPARG, ALOX15B, FRMD4A, BARD1

Decreased expression (250):
MAP7, XIC, WDR7, DNAJA3, SMC1A, LTF, TMEM158, ZDHHC6, MICAL2, CHST2, NEAT1, TRIB2, CXCL9, GBP1, ADM, KLF9, GBP2, SERPINI1, IDO1, AMIGO2, AP3D1, HIRA, MMP9, LYST, IKZF1,
ACADVL, RNF167, DDAH1, AGAP1, MAP3K5, SSBP2, PACSIN2, HGS, CX3CL1, SLC6A8, BSG, KRAS, TPP1, VEGFA, DGS2, PIK3R1, SOX9, CHKB, LEF1, CXCL13, NCAM1, GALNT1, NEO1, PGGHG, PBXIP1,
CXCL10, GGA1, WARS1, MAN2C1, MYH9, GRIA2, SNRNP70, CTSA, MARCHF6, ENPP1, UBA1, DUSP2, VAMP1, DGKZ, TMEM259, RAD23B, ACTN1, PFKL, NBPF10, MBL2, CBX6, IKBKE, LONP1, CA11, NAV2,
PMP22, ADARB1, PEG10, EPHX1, MFGE8, TENT4A, GSTA1, PDZRN3, EPHX2, SCG5, NPTN, SLC7A5, PILRB, PLIN2, HMG20B, TLN1, PDE8B, CX3CR1, PHACTR2, ITPKB, CCNL2, SERPINA1, ZZEF1, DNMT3A, SLC26A2,
DVL1, MINK1, IGHMBP2, CAMTA2, INPPL1, SNAI2, RABGAP1L, GNA11, CXXC1, KCNS3, DCLK1, NSMF, H1-0, TGFB1I1, MED15, KANK1, EIF4G3, RHOB, TULP4, ATP2A3, NRCAM, DEPP1, SRC, GOLIM4, KDM5C,
LUM, SBF1, ENTPD6, SEPTIN9, DDX17, PKD1P1, EXOC7, NPIPA1, SUN2, COL11A1, GANAB, WASL, CHI3L1, EML3, SQSTM1, NARS1, MEX3D, GREM1, EPHB6, VPS16, ADCY2, RXRA, HLA-C, CCDC86, SIRT3,
PAX6, PNPLA6, FNDC3B, PLXNC1, FAM117A, MPRIP, JUNB, GLG1, PRKCSH, OBSL1, MGAT4B, AUTS2, CDC34, INSM1, BCR, CUL7, ZNF91, PLOD2, LRIG1, TSC2, PFKP, TRIO, ANGPTL4, ARHGEF18, SAFB,
CBX7, PTBP1, CROCCP2, CADM1, KLF2, NCDN, COL7A1, GOLGA8A, TYMP, ENTPD4, KANK2, CHGA, CLUH, MAN1C1, KDM4C, SAFB2, IL7R, SRD5A1, SIDT2, SORT1, CDK11A, ST3GAL1, AMDHD2, ASS1, NUCB1,
PKM, SETD1B, CERK, NID2, SPP1, ATG4B, IRS2, CERT1, P4HB, ATP2B4, ACO2, MN1, ADCY9, TIPRL, RALGDS, MYL1, OSBPL10, ZC3H12A, CLDN4, PLXND1, RBPMS, IL4R, FAM193B, MPPED2, GABBR1,
SLC7A1, SRRM2, NADK, SOD2, TNS3, INTS1, NFIC, SKIC2, SLC24A3, DUS1L, SLC38A10, BRD4, NUMA1, XYLT1, DCT, GRAMD4, KCNK3, SUSD4, VTCN1, MYO7A, EGR1, ENO2, DEPTOR, TNFRSF1A, LTBP2

Link: https://ncbi.nlm.nih.gov/gene/26034
